# Retinoic acid_CFPAC-1

Organism: Homo sapiens
Source: Harmonizome dataset Tahoe Therapeutics Tahoe 100M Perturbation Atlas
Set type: drug perturbation
Association: gene-drug perturbation associations by differential expression of gene following drug perturbation
Measurement: gene expression by RNA-seq

Retinoic acid perturbation in CFPAC-1 cell line (Tahoe Therapeutics)

Increased expression (100):
FNDC3B SPTBN1 NRIP1 NAMPT TSC22D2 EFNA5 SAMD4A FAM3C PTPN14 HSP90B1 TGM2 HIVEP2 TRIO SMAD3 HELZ ANKRD11 RUNX1 GPCPD1 FAM13A KMT2E NFAT5 MYOF HSPA5 CCNY ELL2
PPARD EXT1 PDZD8 OGA DCBLD2 NEDD4L CRIM1 STRN3 NR3C1 GPRC5A BICC1 SPAG9 APP LRBA HNRNPC EHF DOCK5 CHD1 MYO1E CCNL1 SUCO JAK1 EPAS1 SLC35F5 P4HA1
CD2AP FHIP1A TBC1D8 PIP4K2A ZSWIM6 MAP4K4 HOOK2 CANX CTBP2 PRELID2 NHS TTC3 KYNU CTNND1 HUWE1 AHR KDM3A TOP1 KANSL1 PHLDB2 HIF1A RIMKLB GFPT1 ZFC3H1 PAPOLA
TBL1XR1 MYO1B TFPI HKDC1 TFG CDC73 ARIH1 CNOT1 NAV2 CLIP4 DHX15 ABL2 ERRFI1 WWTR1 GBE1 INPP4B UBR5 RAB1A DSCAM RASA2 EPS8 WARS1 NPM1 SLTM RERE

Decreased expression (100):
- MT2A (metallothionein 2A)
- TMSB10 (thymosin beta 10)
- GAPDH (glyceraldehyde-3-phosphate dehydrogenase)
- LAMB3 (laminin subunit beta 3)
- IGFBP3 (insulin like growth factor binding protein 3)
- HLA-B (major histocompatibility complex, class I, B)
- KRT19 (keratin 19)
- B2M (beta-2-microglobulin)
- IFI27 (interferon alpha inducible protein 27)
- EIF1 (eukaryotic translation initiation factor 1)
- RPL23 (ribosomal protein L23)
- MMP7 (matrix metallopeptidase 7)
- S100A6 (S100 calcium binding protein A6)
- HMGA1 (high mobility group AT-hook 1)
- MT1X (metallothionein 1X)
- VIM (vimentin)
- HLA-A (major histocompatibility complex, class I, A)
- LAMA4 (laminin subunit alpha 4)
- FTL (ferritin light chain)
- ISG15 (ISG15 ubiquitin like modifier)
- LAMC2 (laminin subunit gamma 2)
- RPLP1 (ribosomal protein lateral stalk subunit P1)
- TPT1 (tumor protein, translationally-controlled 1)
- RPL19 (ribosomal protein L19)
- RPL35A (ribosomal protein L35a)
- ERO1A (endoplasmic reticulum oxidoreductase 1 alpha)
- RPS8 (ribosomal protein S8)
- PTMA (prothymosin alpha)
- POTEF (POTE ankyrin domain family member F)
- TPM4 (tropomyosin 4)
- APOL1 (apolipoprotein L1)
- RPS19 (ribosomal protein S19)
- COXFA4L3 (cytochrome c oxidase associated subunit FA4L3)
- TMSB4X (thymosin beta 4 X-linked)
- RPS6 (ribosomal protein S6)
- S100A10 (S100 calcium binding protein A10)
- ENO1 (enolase 1)
- CP (ceruloplasmin)
- ACTG1 (actin gamma 1)
- RPL34 (ribosomal protein L34)
- LOC112694756 (uncharaterized LOC112694756)
- CSTB (cystatin B)
- AKAP12 (A-kinase anchoring protein 12)
- RPS29 (ribosomal protein S29)
- RPS21 (ribosomal protein S21)
- RPS27 (ribosomal protein S27)
- DSG2 (desmoglein 2)
- NDRG1 (N-myc downstream regulated 1)
- SLC38A1 (solute carrier family 38 member 1)
- SCD (stearoyl-CoA desaturase)
- F3 (coagulation factor III, tissue factor)
- AHNAK (AHNAK nucleoprotein)
- IFI6 (interferon alpha inducible protein 6)
- IFITM1 (interferon induced transmembrane protein 1)
- RPL37A (ribosomal protein L37a)
- RPS23 (ribosomal protein S23)
- S100A11 (S100 calcium binding protein A11)
- CYBA (cytochrome b-245 alpha chain)
- IFITM3 (interferon induced transmembrane protein 3)
- RPS14 (ribosomal protein S14)
- RPL9 (ribosomal protein L9)
- SERPINB1 (serpin family B member 1)
- EGR1 (early growth response 1)
- RPL31 (ribosomal protein L31)
- CNRIP1 (cannabinoid receptor interacting protein 1)
- HSP90AA1 (heat shock protein 90 alpha family class A member 1)
- RPL11 (ribosomal protein L11)
- LCN2 (lipocalin 2)
- HLA-E (major histocompatibility complex, class I, E)
- GNAS (GNAS complex locus)
- PLAT (plasminogen activator, tissue type)
- ARPC2 (actin related protein 2/3 complex subunit 2)
- RPL37 (ribosomal protein L37)
- MEF2A (myocyte enhancer factor 2A)
- CIB1 (calcium and integrin binding 1)
- RPL28 (ribosomal protein L28)
- RPS25 (ribosomal protein S25)
- ITGA6 (integrin subunit alpha 6)
- SLCO3A1 (solute carrier organic anion transporter family member 3A1)
- MMP14 (matrix metallopeptidase 14)
- RPS27A (ribosomal protein S27a)
- RPL8 (ribosomal protein L8)
- RPS17 (ribosomal protein S17)
- FUT8 (fucosyltransferase 8)
- TAPBP (TAP binding protein)
- RPL12 (ribosomal protein L12)
- BLZF1 (basic leucine zipper nuclear factor 1)
- MYL6 (myosin light chain 6)
- RPLP2 (ribosomal protein lateral stalk subunit P2)
- PDE4D (phosphodiesterase 4D)
- LRRFIP1 (LRR binding FLII interacting protein 1)
- MDK (midkine)
- GCC2 (GRIP and coiled-coil domain containing 2)
- YWHAZ (tyrosine 3-monooxygenase/tryptophan 5-monooxygenase activation protein zeta)
- ATP2B4 (ATPase plasma membrane Ca2+ transporting 4)
- RPL26 (ribosomal protein L26)
- SQSTM1 (sequestosome 1)
- AGRN (agrin)
- RPS16 (ribosomal protein S16)
- CALM2 (calmodulin 2)
